Set: WNK2
Species: Homo sapiens
Database: Harmonizome dataset LINCS L1000 CMAP CRISPR Knockout Consensus Signatures
Description: WNK lysine deficient protein kinase 2. The protein encoded by this gene is a cytoplasmic serine-threonine kinase that belongs to the protein kinase superfamily. The protein plays an important role in the regulation of electrolyte homeostasis, cell signaling survival, and proliferation. Alternative splicing results in multiple transcript variants. [provided by RefSeq, Sep 2013] (NCBI Entrez Gene Database, 65268)
Link: https://ncbi.nlm.nih.gov/gene/65268
Set type: gene perturbation
Association: gene-gene associations by differential expression of gene A following perturbation of gene B
Measurement: gene expression by L1000 assay

Increased expression (249):
DNMT3A, XIC, CHP1, SYNGR3, TSPYL5, MRPS16, TFPI2, FABP4, S100A8, BEX4, GEM, ARMCX1, SAMD4A, CCND2, ARID4A, S100A9, POSTN, CNN3, ANXA3, PTGER3, TIMM9, C1orf54, FN1, SMC1A, G0S2,
NDN, NPY1R, BCHE, CYP4B1, MAGEH1, RORA, MAGEA4, NIBAN1, HMGA1, CHRDL1, PHLDA1, LSM5, DEFA4, COCH, NEFH, S100P, THBS4, PLBD1, MAGEA3, ACTN1, MMP8, CXCL13, THBD, NELL2, RGCC,
LEF1, KLHL21, MMP9, FCN1, NAMPT, HTRA1, KLF11, BIRC3, MAGED1, CDC42, ID3, CD52, FERMT2, FADS1, CAV1, GJA1, CYTL1, HLA-DQA1, MAP9, ATF3, BCAT1, HOPX, COL6A2, KRT19, NT5E,
IDI1, ARMCX2, PDE8B, LTF, CXCL8, PLCB1, CST3, PRAME, TMEM135, TMEM158, GSPT2, EOGT, GPX3, CEACAM8, FABP5, TCL1A, ADH1B, MSR1, GGH, HOXB2, ALOX5, PIGP, SPRY2, AP1S2, ANXA1,
SOX11, VCAN, TIMP3, OSBPL8, CCR7, CYP1B1, PNMA8A, PTPN13, FASN, PRKCB, MAGEA12, HHEX, CST7, CSRP2, GULP1, PLP1, KDM6A, DNAJB9, ICAM2, CAV2, DCHS1, CCDC88A, MT1M, HSPA1A, C5AR1,
F2R, MRPL13, CSAD, XCL1, JAG1, NCF2, MAP1LC3B, PFDN4, FLRT3, FGG, TPBG, CRY1, B4GALT6, CRISP3, COX7A1, SLC24A3, CLGN, MAGEA10, IPO13, BCL11B, GOLT1B, FAM107A, SLC2A5, TSPAN13, VEGFA,
MTMR6, BACH2, KRT10, MLF1, RNF128, KIF2A, GADD45A, TAC1, NMB, KLRB1, CPA3, CCNA2, PTK2B, KRT15, GALC, RNF144A, IRS2, SERPINH1, MIR22HG, RCAN1, NETO2, PFN2, ZNF423, MREG, BTG3,
RADX, MPO, ACYP2, DNAJA3, MMP16, MAGEA1, ITGAM, ZNF43, TNFRSF25, CA2, HMGCS1, SHB, PROM1, EEF1E1, SERPINF1, BTG1, RAB33A, NAP1L2, ZNF22, FGB, SCG5, CRYAB, SELL, ZNF91, MS4A3,
MPG, RIN2, DYNLL1, GZMK, CD58, DYSF, ZBTB10, BAG2, EDNRB, DEF8, RIPK2, SNAP29, FGF13, SVIL, UCHL3, RLIG1, STXBP6, CNIH3, ZIC1, ZMYM5, ANKRD11, METTL5, CPE, EFHC2, TPM4,
HSPB8, E2F5, TAGLN, ITM2A, ADIPOQ, CYBB, MT1X, SH3BGR, PTPRG, PAGE4, RFTN1, ERG, FKBP11, CTNND1, SSR3, STAG3, PLN, ANO10, NNMT, BASP1, MYBPC1, INHBA, H1-2, PGAP1

Decreased expression (249):
ZDHHC6, GAPDH, TM9SF3, RPS4Y1, KDM5D, EIF1AY, MAP7, CHEK2, SNX11, TMEM176B, DSP, MAP3K5, CEACAM5, SH3BP4, BST2, HDAC1, CFH, IGFBP5, PDGFD, STX1A, TATDN2, CLU, CPS1, DDX3Y, KYNU,
SERPINE2, GOLM1, CBX1, SORBS2, TFF1, SLC7A11, PDCD4, TUBB4B, CTBP2, AKR1C3, NOTCH2, DACH1, CASP10, ABLIM1, STAP2, LPCAT1, MUC5B, MET, TMEM176A, PBX3, TIMM22, PRDX1, TXN, CTNNB1, ADCY9,
ECHS1, SEL1L3, CDK5RAP3, OASL, PTPRN2, CNOT4, KIF3B, CHST15, CADM1, IFIT3, ALDH1A1, ADAM28, KCNJ2, DNAJC12, FOSB, EIF2AK2, OAS2, HNRNPU, MTUS1, ACSL5, RTP4, SHTN1, APLP2, DPYSL3, USP9Y,
NDRG1, IFITM2, DNMBP, PAEP, PPP3CA, EPHB2, PTCH1, BMP6, SEC16A, LY6E, SPINK1, OXTR, MEIS1, APOL1, IFI44L, VNN1, AKR1B10, COX15, GSTA1, IFIT1, TACC1, EDRF1, GPM6A, HNRNPD, SEMA4D,
GSTT1, HNRNPH1, SLC27A2, DDX17, ALDH18A1, XRCC6, AKR7A2, IGFBP6, IER2, ERAP2, CYP3A5, YWHAE, ATP9A, INSR, CLDN10, AKR7A3, HERC6, ZDHHC11, NDP, CRYBG3, SUOX, GLO1, GALNT6, CASP2, KMT5B,
HLA-B, LGALS4, NF2, ASRGL1, HMGN3, NEDD4L, EVL, MARCKS, CHGB, MXI1, ZNF586, LUM, JUND, IMPA2, NSF, GATM, C1R, NKX3-1, MKRN1, ADAM10, HNMT, IRF9, MRPS2, SHOC2, HNRNPA2B1,
WNT4, DHRS9, GATA6, DIO2, CARMIL1, ALAD, EEF2, KCNN4, DHTKD1, LRBA, HLTF, NAT1, ERMP1, EPHX1, VPS35, PIPOX, NR2F1, CEP55, APOL6, RNF34, DRAM1, RRP12, C1S, MTMR11, SCGN,
ZBTB18, SIRT3, SORD, TBCD, PLA2G2A, PCSK5, CYP2B6, CTSA, ADO, IFI6, HSPA5, FOXF1, RESF1, ANKRD27, ETNPPL, RETREG3, GAA, BMERB1, SRRT, FOXL2, WNT5A, ITGBL1, ENAH, DDX24, CYP27B1,
IVD, KRT6A, PEX2, REEP1, ADH1C, ECI2, ABCA6, SLC39A8, APOL2, PMPCA, MCM5, AHI1, BDH2, C2CD5, CCNF, NBR1, MX2, MX1, LASP1, RNASET2, TYMP, ASS1, TNFSF13, FRAT2, NHERF1,
IFI35, UPB1, ACKR3, CNNM3, NDNF, BUB3, CXCL14, SOD1, NUCLEOLIN, DIRAS3, DHX32, BHMT, CLIP3, USP18, GUCY2C, EEF1D, PRKD2, SERPINB6, TUBB3, CNR1, GOLGA8H, ATP6V0A1, PDIA3, AKT1
